Organism: Homo sapiens
Source: Enrichr library LINCS L1000 Chem Pert
Set type: genes differentially expressed after treatment with a drug or compound
Resource: https://clue.io/

Up-regulated or higher (17):
- DERA (deoxyribose-phosphate aldolase)
- ZNF586 (zinc finger protein 586)
- ALDOB (aldolase, fructose-bisphosphate B)
- IGHM (immunoglobulin heavy constant mu)
- KCNJ12 (potassium inwardly rectifying channel subfamily J member 12)
- CCKAR (cholecystokinin A receptor)
- KAT7 (lysine acetyltransferase 7)
- HEG1 (heart development protein with EGF like domains 1)
- CRBN (cereblon)
- PTK2B (protein tyrosine kinase 2 beta)
- DICER1 (dicer 1, ribonuclease III)
- HEMK1 (HemK methyltransferase 1, mitochondrial release factors N(5)-glutamine)
- AHSA1 (activator of HSP90 ATPase activity 1)
- MELK (maternal embryonic leucine zipper kinase)
- HSP90B1 (heat shock protein 90 beta family member 1)
- HSPH1 (heat shock protein family H (Hsp110) member 1)
- AHSG (alpha 2-HS glycoprotein)

Down-regulated or lower (11):
- ACOX1 (acyl-CoA oxidase 1)
- ACSBG1 (acyl-CoA synthetase bubblegum family member 1)
- BAD (BCL2 associated agonist of cell death)
- BCKDHB (branched chain keto acid dehydrogenase E1 subunit beta)
- BZW1 (basic leucine zipper and W2 domains 1)
- CBFA2T2 (CBFA2/RUNX1 partner transcriptional co-repressor 2)
- CLCN7 (Cl-/H+ antiporter 7)
- DCP1A (decapping mRNA 1A)
- ITGB4 (integrin subunit beta 4)
- LDAH (lipid droplet associated hydrolase)
- LINC01565 (long independently transcribed non-coding RNA 1565)

Set: CPC005 VCAP 24H-cgs 15943-10.0
